Interaction Prc2 Mutually Antagonistic GSE66814 1
Mus musculus, Enrichr library RNAseq Automatic GEO Signatures Mouse

Study: GSE66814
Set type: genes differentially expressed between conditions of a GEO RNA-seq study

Up-regulated or higher (250):
Abca1, Abca3, Abcb1b, Abhd4, Abhd5, Ablim1, Abracl, Adam10, Adamts9, Adrb3, Ahnak, Ahnak2, Ak1, Akap11, Akap13, Amot, Amotl1, Ankrd33b, Ano3, Anxa8, Apaf1, Aqp3, Arap2, Ass1, AU015836,
AU040320, AW146154, B3gnt3, Bahd1, Baiap2, Bloc1s2, Bmi1, Bmpr2, Btg2, Calcoco2, Cald1, Cavin1, Cbx3-ps6, Ccn1, Ccn2, Ccnd2, Ccng1, Cd63, Cdc42bpg, Cdc50b, Cdkn1a, Cep170b, Clcn5, Cldn6, Clu,
Col4a1, Col4a2, Commd3, Cpeb4, Cpped1, Crebl2, Creg1, Cryab, Csnk1g1, Csrp1, Cubn, Dab2, Dab2ip, Dcxr, Ddit4l, Diaph3, Dop1a, Dsp, Eda2r, Egfr, Ehd4, Emp1, Emp2, Eng, Epb41l1,
Ephx1, Eps8l2, Erc1, Ercc5, Fat1, Fbxw9, Flnb, Flvcr2, Frmd6, Fut8, G430049J08Rik, Gask1b, Gata4, Gata6, Gca, Gm10146, Gm10335, Gm14117, Gm14305, Gm20517, Gm42857, Gm8494, Gpat3, Gpc4, Gpx3,
Grik3, Gsn, Gsto1, Hipk3, Hmga2, Hmgcll1, Cpd, Hs3st1, Hsdl1, Hsdl2, Hspg2, Htra1, Id1, Id2, Inf2, Itga1, Itga3, Itgav, Itgb3, Klhl13, Klhl26, Klhl42, Lama1, Lamb1, Lamc2,
Limch1, Lmo7, Lpar1, Lrpap1, Lrrc28, Lrrk1, Lysmd1, Magi3, Map3k20, Mbnl2, Mdm2, Meis1, Mpp7, Mpzl2, Mrtfb, Myo6, Nck2, Nup62cl, Nxf7, Osbpl5, Pafah2, Pakap, Pcdhgc3, Pdgfra, Pdrg1,
Perp, Pigf, Phlda3, Phldb2, Pierce1, Pik3r3, Plekhh1, Plekhh2, Plk2, Plod2, Plscr3, Pmaip1, Podxl, Ppard, Prdm14, Pros1, Prrg4, Ptges, Pth1r, Ptp4a3, Ptpn14, Rab11fip1, Rab11fip5, Rab23, Rab43,
Rap2b, Rb1, Rbm47, Rbms1, Rcan1, Retsat, Rhob, Rhod, Rhox6, Rpl10-ps3, Rpl17-ps8, Rps27rt, Rtkn, S100a10, S100a6, Sdc4, Septin8, Serpine2, Sfmbt2, Sfn, Sh3bgrl2, Sh3pxd2b, Slc13a5, Slc16a6, Slc19a2,
Slc30a1, Slc30a2, Slc30a4, Slc43a3, Slc4a11, Slc5a6, Slc6a8, Snai3, Sord, Sox17, Sp6, Spsb1, Srgn, Ssh2, Stard8, Ston1, Syt13, Tap1, Tbc1d8, Tbx20, Tbx3, Me1, Tek, Polk, Tex13b,
Tfcp2l1, Tfpi, Timp3, Tinagl1, Tmem260, Tmtc3, Tnfrsf10b, Tnfrsf21, Trio, Trp53inp1, Trp53inp2, Trp73, Ttyh3, Tulp4, Vangl1, Vcan, Wdr35, Wdr45, Wls, Zbtb10, Zbtb7b, Zbtb7c, Zfp365, Zmat3, Zswim8

Down-regulated or lower (250):
Usp28 Morc1 Trappc4 Phc1 Ptpn6 Spta1 Tm7sf3 Pold2 Fibp Ndufaf7 Paics Pck2 Mael Aars1 Sin3a Xrcc5 Fdft1 Tle1 Rpl35 Gtsf1l Fkbp4 Aldh18a1 Pdk1 Nat9 9030624G23Rik
Zfp60 Insig1 Vapa Trp53bp1 Ndufb4 Orc5 Exosc7 Gm3788 Gnl3l Ankzf1 Eeig2 H2-T13 Mlx Trib3 Prdm5 Rdh11 Arl14ep Polr3gl Pnp2 Emb Mycl Slc1a5 Nr2f6 Dnmt3a Adgrb2
Ttf2 Miip Btf3 Fbxo17 Slain1 Bdh2 Zfp629 Abcb6 Satb1 Kif2c Ppa2 Fzd7 Dctn6 Eif4b Slc28a1 Naprt Cct2 Abtb1 Gpt2 Osgep Chac1 Prps1 Rara Asic1 Slc7a7
GM20721 Rhebl1 Tubb3 Eif4ebp1 Nr0b1 Gm10241 Glt1d1 Calca Comtd1 Mvd Lama3 Qprt Zmym1 Arl2 Gars1 Cdkn1c Tars1 Srfbp1 Rrm2b Slc16a3 Hmgcr Mthfd1l Rdm1 Pspc1 Lsm7
Tmem121 Fdps Pold1 Gfm2 Rpain Dmrt1 Gm9800 Tmed2b Gsta4 Pakap Adprm Msh2 Dnd1 Snn Iho1 Tpi1 Cyp51 Kdm4c Mif-ps6 Basp1 Mif Nipsnap1 Ankrd27 Yars1 Psph
Apoa2 Rnaseh2a Hax1 Crmp1 Psmd4 Dclk2 Acyp1 Twf2 Nefl Fgf4 Pla2g1b Eif2b3 Aptx Sinhcaf Rad54b Uba1y Bnip3 Farsb Lratd2 Rpl39l Mthfd2 Msmo1 Bccip Dtwd1 Gm11841
Exosc8 Aarsd1 Csad Gstt2 Oxnad1 Dennd1c Sco1 Enpp3 H2bc6 Setd6 Gm2423 Lss Ndufaf3 Nudt9 Actn3 Kars1 Mrpl15 Iars1 Hmgcs1 Ilf3 2610524H06Rik Rragb Ubr7 Prmt7 Lsm14b
Sqle Vrk1 Fau Pdzd4 Sars1 Snrpn Gm14295 Mrps31 Nars1 Haus5 Asns Atp5if1 Aasdhppt Arrdc2 Mcm8 Dcps Zfp697 Psat1 Tcp1 Use1 Bcs1l Gm3375 Chchd2l2 Il11ra1 Cdyl
Nampt Mtres1 Lbr Acot1 Zkscan5 Acat2 Ruvbl1 Slc7a3 H2-K1 Cth Atf4 Cep68 Tmx2 Asl Chd1l Tubb4b-ps1 Upp1 Enox1 Ppm1j Pcgf6 Tmco6 Gys1 Psmb10 Kdm5d Eno3
Gtpbp6 Kcnk5 Cep78 Mef2b Frem2 Ralgps2 Gm38393 Pgk1 Aldoc Lars1 Pcdhga8 Rpl6 Chchd10 Slc27a2 Dppa4 Nell2 Eras Stmn1 Dhodh Rps23 Pcyt1b Usf1 Ndufaf1 BC067074 Lefty1
